Set: CPC012 A375 6H-BRD-K72238567-10.0
Species: Homo sapiens
Database: Enrichr library LINCS L1000 Chem Pert
Set type: genes differentially expressed after treatment with a drug or compound
Resource: https://clue.io/

Up-regulated or higher (139):
ACTL7A ADCY9 AFF1 AGER APMAP APOA1 ARHGAP19 ATOSB ATP2B3 ATP5MJ CBLL1 CDKL3 CLOCK COCH COLQ COX7A2 COX7B COX7C CPA2 DAPK1 DCAF11 DECR2 DNAJC6 DOCK6 EHBP1
HLA-DRA HSPA1L HUNK IBTK ID3 ID4 IDUA IER3IP1 IFI44L IFNGR1 IFNW1 IGF2R IGFALS IGSF3 IL16 IL17RC IL22RA1 IL27RA IPO7 IPPK IQCH ITGA8 ITIH4 ITPR1 JMJD7
KAZN KCNK5 KHNYN KIF15 KIF22 KLK13 KRT15 KRT16 KRT5 L1CAM LAMA1 LOC100508797 LPCAT4 MACO1 MAGOHB MAP3K7 MAP4K1 MAPK14 MAPRE3 MARF1 MFNG MLNR MPP3 MRAS MSX1
NOS2 NOTCH2 NOX1 NPAS1 NPR2 NPR3 NPY NR4A3 NRIP3 NRP1 NSUN6 OLFML2B OPRPN OR10J1 PATJ PHC1 PKLR PNLIPRP2 PPFIBP2 PPIA PRDM5 PRDM9 PRKCI PTGDR PTPRC
RETSAT RGS9 RPA1 RREB1 SEC63 SEPTIN6 SHTN1 TAF1D TAPBPL TCF12 TCF3 TFCP2 TGM2 TIMP3 TM4SF1 TM9SF1 TMEM106C TMEM156 TMPRSS3 TOX4 TRAPPC3 TRIM46 UCP3 ULK2 WASHC3
WDR59 WFDC8 WSB1 WWC2 XK YRDC ZBTB24 ZFAND5 ZNF362 ZNF493 ZWILCH ZWINT ZXDB ZXDC

Down-regulated or lower (187):
CCDC40, CHI3L1, OSGIN1, ADAMTS2, SH3BP5, CREB3L1, HDGFL3, ERAP1, C2, ETHE1, GOLPH3L, NUS1P3, NOSIP, CRHR1, PTK2B, CISD1, AOC4P, CSRP2, DPP6, ACSBG1, ERG28, SESN1, CDC25B, OXA1L, CASP3,
HS3ST1, APOM, DSG3, ARPC2, HIKESHI, DDR1, AKT3, DHRS12, FAM149B1, RECK, DERA, FCER1G, CTF1, GYS1, DOC2B, AURKA, HCG4B, HAGH, TSR3, PPIL2, JMJD6, AMACR, PCM1, FOXA2, CPD,
ARF4, ABRAXAS2, CD84, BHLHE40, CARMIL1, CYP27B1, EED, ABCF1, ALX3, MELK, CTRL, ADH5, FAM215A, COL8A1, ANKRD36BP2, FGF20, KLHL21, FLOT1, AP3S2, DEPDC1, ANPEP, HDAC6, PLAAT1, EML3, FCRL2,
ZNF586, ATXN7L1, ZBTB3, FGFR2, FOXG1, FHL2, DUS1L, NPRL2, HAS1, DCP1A, MTERF3, FDFT1, FKBP4, NREP, FUT3, ATPAF2, DNAJA3, DHRS2, BSPRY, ANXA5, NUP93, HSPH1, ATRN, HLA-DPA1, CDC34,
GRB10, CCN2, ASMTL-AS1, HEG1, TMCO1, BMAL2, CCNT2, WASHC5, ARID5B, GAPDH, TFDP1, CCT8, JPT2, HFE, GNG11, BNIP3L, FAM149A, CCDC33, ELAC1, BABAM2, KAT6A, AMDHD2, HAND2, ADAMTSL3, CTNNA1,
CREB3L2, HLA-C, CA4, ARHGAP25, ATP6V1C1, KIF14, CASP10, ABCA5, RFX5, SLC52A1, GNA12, A1CF, ASIC2, CD6, RAC2, FOXO1, ATG9A, BNC1, CCHCR1, DCAF7, DEPDC5, COL4A6, FCAR, CYLD, SLC25A14,
ADAM23, SKIC2, ATP2A3, ANGPTL2, IPO13, AQP1, ICAM1, GJB1, PRB1, PHGDH, CALCA, GFER, CYP2A7, ARSL, AQP4, PSPH, FGF6, EGFR, CACNB1, HSD17B11, COPS7A, ACTB, HLA-E, RHOV, COL5A1,
PPP1R17, MAPKAPK2, CREBBP, CASP6, LPGAT1, EXOC3, ESPL1, CDC42BPA, ESRP2, IGHM, APOO, EDNRB
